CRCGN010_HEPG2_24H:O23
Homo sapiens, Harmonizome dataset Carcinogenome Chemical Perturbation Carcinogenicity Signatures

thiram 2.47 um perturbation at 24 h in HEPG2 (Carcinogenome)

Set type: small molecule perturbation
Association: gene-small molecule perturbation associations by differential expression of gene following small molecule perturbation
Measurement: gene expression by L1000 assay

Increased expression (45):
- CXCL2 (C-X-C motif chemokine ligand 2)
- CIAO3 (cytosolic iron-sulfur assembly component 3)
- GFOD1 (Gfo/Idh/MocA-like oxidoreductase domain containing 1)
- VGLL4 (vestigial like family member 4)
- RPP38 (ribonuclease P/MRP subunit p38)
- CSK (C-terminal Src kinase)
- E2F2 (E2F transcription factor 2)
- ST3GAL5 (ST3 beta-galactoside alpha-2,3-sialyltransferase 5)
- GSTZ1 (glutathione S-transferase zeta 1)
- HERC6 (HECT and RLD domain containing E3 ubiquitin protein ligase family member 6)
- NUDT9 (nudix hydrolase 9)
- HLA-DMA (major histocompatibility complex, class II, DM alpha)
- PNKP (polynucleotide kinase 3'-phosphatase)
- ATP11B (ATPase phospholipid transporting 11B (putative))
- NR1H2 (nuclear receptor subfamily 1 group H member 2)
- PPARG (peroxisome proliferator activated receptor gamma)
- MLLT11 (MLLT11 transcription factor 7 cofactor)
- LCN2 (lipocalin 2)
- MYLK (myosin light chain kinase)
- EPN2 (epsin 2)
- ABCC5 (ATP binding cassette subfamily C member 5)
- CASP2 (caspase 2)
- DUOX2 (dual oxidase 2)
- PEX11A (peroxisomal biogenesis factor 11 alpha)
- XPNPEP1 (X-prolyl aminopeptidase 1)
- SNAP25 (synaptosome associated protein 25)
- HSPA1A (heat shock protein family A (Hsp70) member 1A)
- EZH2 (enhancer of zeste 2 polycomb repressive complex 2 subunit)
- NMU (neuromedin U)
- POLL (DNA polymerase lambda)
- PACS1 (phosphofurin acidic cluster sorting protein 1)
- TIAM1 (TIAM Rac1 associated GEF 1)
- NOSIP (nitric oxide synthase interacting protein)
- SERPINE1 (serpin family E member 1)
- OR7A5 (olfactory receptor family 7 subfamily A member 5)
- CXCL3 (C-X-C motif chemokine ligand 3)
- CGRRF1 (cell growth regulator with ring finger domain 1)
- CDH18 (cadherin 18)
- CLCN5 (Cl-/H+ antiporter 5)
- MRPL39 (mitochondrial ribosomal protein L39)
- RRS1 (regulator of ribosome synthesis 1)
- TGFBR2 (transforming growth factor beta receptor 2)
- HS3ST2 (heparan sulfate-glucosamine 3-sulfotransferase 2)
- NOL8 (nucleolar protein 8)
- RTCA (RNA 3'-terminal phosphate cyclase)

Decreased expression (27):
CCNB2 ZNF586 MAPK13 NT5DC2 TRAP1 SLC7A5 CASP7 UGDH CCNB1 DSG2 TCFL5 DNAJA3 RNF167 IARS2 C2CD5 RFC2 MAP4K4 TCTN1 PCK2 SPAG4 FGFR4 TOR1A FIS1 TMEM97 METTL8
TOX3 VDAC1
